Organism: Homo sapiens
Source: Enrichr library RNAseq Automatic GEO Signatures Human
Set type: genes differentially expressed between conditions of a GEO RNA-seq study

Up-regulated or higher (250):
PPP1R9B, CLIP1, FAM171A1, STX3, ZNF438, CCDC80, UCP2, PRDX4, NPR3, ZDHHC16, DOCK1, ANK2, CHST14, HAS2, TXNIP, MYO18A, MTHFSD, ZCCHC3, ZBED4, MICAL2, FAM86B1, CPA4, SLC39A7, ZNF468, LIMK1,
ISCA1, CDCP1, GLE1, STK40, CDH4, SPOCD1, SMARCD1, TSC22D1, BCL2L13, NFKBIB, SMCR8, RCC1L, ITGB3, DIP2C, MCCC1, AOX1, PPARA, KCTD7, DOT1L, MKNK2, TENM3, COL8A1, EMC6, LIPH, SPTBN2,
EIF3F, DESI1, TRAF3, MAP4K4, MARCHF4, NCSTN, GOLGA3, RPL26L1, GOLGA2, ERLIN1, RPIA, RIN2, SLAMF7, MARVELD1, TLE5, CBX6, NOLC1, RRBP1, SLC2A3, AKIRIN1, SLC16A6, GANAB, DFFA, UQCC1, ZNF160,
FKBP5, GBP1, C1QTNF6, FGF1, SPINDOC, IRAK2, CCDC92, TNFRSF21, CD55, TAGLN, ASB2, ICMT, FOXN3, WBP11, PPP1R15A, ZNF664, FBN1, CYB5R5, CRACD, ADAM19, MTSS2, NACC1, RABL6, ARHGAP21, ADCY9,
FICD, AMOTL1, H2AC6, ISG20L2, TBL1X, PMVK, TOP1MT, TNC, SIRT5, STX12, P3H2, TPM1, MLXIP, PPT1, NFE2L1, ASCC2, ATXN7L3B, SEMA4D, THSD4, CD22, FAM32A, MIMS2, ZNF268, MAZ, GNPDA1,
SH3RF2, DPH3, NHSL3, C22orf46P, MRPL49, TGFA, SVIL, CD163L1, SDC4, HDAC9, FOXP4, APBA2, HSDL2, CDK14, ZNF473, FKRP, STX2, TTPAL, JARID2, KIF1C, JPH2, C2CD2, FLRT2, IFT27, PAQR5,
KDM2A, KIF3C, GCNT2, KHNYN, CDK16, IGFBPL1, ZDHHC18, EXTL3, MBD6, C6orf47, H2BC5, ZBTB7A, ZCCHC2, EPN1, JOSD1, EIF4A1, ZW10, EARS2, RAC1, FOXRED2, ILRUN, ZNF271P, FYCO1, CDA, DSE,
RAD23A, MRFAP1, ZBTB4, CASP7, EVI2A, NR2F1, RAPGEF1, GTF2H1, TSHZ1, RCC2, EPDR1, COL4A1, RAB3GAP1, DNAAF9, TPM4, TBC1D10B, ZFP41, MESD, IL7R, TOMM22, ZNF76, CREBL2, CKAP4, LCP1, KLHL12,
DISP1, SH3PXD2A, PLEKHB2, ZNF227, SLC20A2, SETD7, RUBCN, NUDC, DCLK1, ANXA4, GLTP, MAPK13, GRB10, BICD2, ZNF252P, PERP, CYP1B1, PPARG, SIPA1L1, MYH9, PMAIP1, GBA1, PRMT6, PLEKHM1, LYPD6,
HTATIP2, DUSP3, CDS2, LPCAT1, ZCCHC24, VOPP1, ZNF875, GATAD2A, SLC25A13, B4GALT1, NTN4, ZSWIM9, TRIOBP, TUFT1, DHX37, TEX261, GNA11, MSRB3, SEL1L3, SLC39A14, ZNF317, ZNF629, DLG5, GUCD1, SLC38A7

Down-regulated or lower (250):
PHLDA1, COPB1, SCML2, CA2, SH2B3, LUZP1, PHAX, CNOT9, CNN3, RCOR1, FGF5, HID1, MED12, UBR7, SGO2, TP53BP2, SECTM1, AASDHPPT, PRDM4, LAMTOR5, HMGN3, ANKRD1, MORF4L1, ADAMTSL4, RAI14,
RPS27A, PPIL1, HYLS1, TMBIM6, OSBPL8, CELSR2, GFPT2, ABHD6, ATXN10, ZMIZ1, TTI1, RCBTB1, LOXL2, FERRY3, CAPN2, GBE1, EPB41L4B, EGLN1, VLDLR, CDC25C, SNX5, PIM2, CGGBP1, IL11, PIP4K2A,
CDKN1A, LDHAP7, PLAT, SNRPD3, RHPN2, SUMO2, GPR180, CD82, CD9, ASAP2, SDHD, AHNAK, SC5D, AHNAK2, NOMO1, WRNIP1, PLXNA2, DAB2, TSPAN5, TMEM14B, MTA2, SLC30A6, TBC1D8, DAZAP2, CILK1,
AMER1, AFAP1L2, GLO1, DEPDC1, MPV17L2, PGK1, ELF4, GINM1, FER1L4, STARD3NL, MYBL1, CAPZA1, PCGF5, NATD1, POLR2A, LEPROTL1, LAMA5, UTP4, ANAPC5, E2F5, USP14, DICER1, PPP2CA, SRP72, CMTM4,
POGK, VPS4B, VIM, ARF3, TAPT1, TRNP1, MARCKSL1, BNIP3, DSP, RBM14, WDFY1, RNF213, GNPNAT1, YARS1, SERPINE1, PPM1F, MCL1, SPAG1, NOMO2, HIPK1, DLAT, STARD7, LFNG, DUSP7, INSIG2,
EPS8, CCND1, HEBP1, FGD6, PARP12, OTUD6B, USP38, AXL, SRSF6, PUDP, BCOR, CAVIN2, SLC36A4, PRKAR2A, PDGFA, IDH1, ETV5, PTP4A2, TFG, LRRC8D, RNF103, LRP5L, B3GALNT1, MAPK9, TRIM62,
CYP26B1, NEK7, WWC2, PMP22, PLEKHA3, API5, CIDECP1, IRF1, EIF2A, RPL7L1, ACLY, NAPG, NLN, EIF2S2, ZSWIM8, RBM3, ARL5B, LRP11, TRA2A, PPAT, PLSCR4, GNB1, SMIM13, TGFBR3, NFATC2,
ABCF1, PDHB, IL1B, MBOAT1, SQLE, LIMD1, ECT2, CFAP20, PPA1, SGMS1, SLC19A2, ALKBH5, UAP1, HAUS2, EFHD1, DOCK7, PBX3, PIP5K1A, ADRB2, DAGLA, RGS10, NUCLEOLIN, RNF152, GOLM2, LIG1,
PLEKHA1, SIRT1, HBS1L, PCYOX1, ESYT2, CRIM1, ITGA7, MAP2K1, SLC25A23, NOTCH3, GALNT1, MGME1, LAMC1, STOML2, ANXA2, ABCB10, FSTL1, CFAP298, PALS1, MTMR6, SLC12A6, PTPRM, LAPTM5, CCNE2, SLC4A11,
MTFR1, ANKRD46, UBXN2A, UBE2L3, TOR1AIP1, STK26, CNTNAP1, ARRB2, TPI1, PHF20L1, EZR, SYNPO, TSPAN6, OXSR1, GSKIP, PTPN3, MYO1B, MAP4K5, SENP2, ZBTB9, NUP58, VTI1B, SMARCD3, ERH, DAB2IP

Set: Identification Transcriptional Targets Phf20L1 GSE128232 1
Study: GSE128232
